# Tubulin Microtubule Physiological Cues GSE128414 1

Organism: Homo sapiens
Source: Enrichr library RNAseq Automatic GEO Signatures Human
Set type: genes differentially expressed between conditions of a GEO RNA-seq study

Up-regulated or higher (250):
NAMPT MRPL23 RUSF1 GLIS3 EEF1A1P6 UBE2E2 RCN1P2 MBD2 SPRED3 EIF2S2P4 ARL17A CAPRIN2 TMEFF1 JUND FNIP2 SEC14L2 GPSM1 MYEOV RELT MMP14 FOSL1 ERRFI1 MEAK7 TPD52L1 JUN
ERVK3-1 ECI2 LOC102724594 RGS4 SDC4 NBPF14 SEMA7A PGM5P2 ADGRG6 CSNK1E FAM167A MRPS23 CTNNAL1 RUSC2 SCO2 XXBAC-BPG246D15.9 MT2A MAFF MYADM OPN3 SDR39U1 CISD1 ZYX DUSP16 DAB2
EDEM1 ATP6V1B2 SLC35F2 CRCP SIRPA GPR137B AP3M2 POLR1G LIMA1 MICAL2 LYPLA1 RAI14 GRAMD1B PTPRB ZNF672 KCNG1 TGFB1I1 FSTL3 HMGA2 TTC7A SMTN MRTO4 DBNDD2 YIF1A CREM
LRRC73 EXOSC1 PLAT VMP1 ZDHHC18 RBPMS HSPB8 ATP13A3 HES4 RABGGTB FAM131B C6orf141 ZC3H12C PVR NAA10 SMAGP CPAP MOK ASPHD1 GEMIN2 DPF3 HIVEP2 SLC35H1 CEMP1 EXOSC9
FOXL2 EGR3 IL1B ZNF256 POLD4 SMG1P7 MMAB RASL11A BIRC2 MYPN ADAMTS1 RAB27A CCN1 SMPDL3A LBR CAMTA2 ATP10D SGF29 MSH5 IKBKB SSR4P1 RNF126 FAM241A LIF C6orf132
RP11-347C12.1 CDCP1 SH3BP5 CARS2 TNFRSF10B HSD17B7P2 RCN1 DLGAP4 SIRAL2 CCNH NBPF15 COA1 TMEM45A DYNLT1 MYEF2 SCOC CDC50A CDR2L STAG3L2 RASSF7 YY2 SMCO4 MT1E ADAMTS6 WWC3
ADPGK SLC12A4 NMT2 RNF149 RP11-49K24.6 RP9P TAGLN GSTO1 GFPT2 PCK2 GBP2 NBPF9 RCE1 PLAU USP36 GMPPA IMPDH1 NFIL3 EGR1 UGT8 CCNE1 NHSL3 RPGR KBTBD11 ZFP36
BCL2L1 LOX MRPL24 ICAM1 RANBP1 NDFIP2 ZNF573 RIPK2 MAP3K7CL IER2 ARHGAP22 SERPINE1 TERT ST3GAL6 KIRREL3 SLCO4A1 PLAUR RGMB BRIP1 SULF1 DACT1 PANK4 PHLDA2 TEX10 CCBE1
KDM7A RPL39L AKAP12 SLIRP SLC35D4 RCAN1 NDUFA12 DGKI FBF1 BUB3 PIGBOS1 RGPD6 MRPS31 SPRYD7 TGM2 AVEN FOS INHBA ZNF343 MCL1 RP11-504P24.3 UBE2SP2 RAD18 SINHCAF TTC19
MFHAS1 SETD7 ERCC2 ZNF133 CH507-9B2.5 SLC39A13 MED7 PPP1R13L ARHGEF16 WNT5B IL27RA GLIPR1 RND3 SPOCD1 NFKBIZ NANS SLX1B DRAM1 SEC22B CYLD MAPKAPK2 STIMATE-MUSTN1 PPARD EXOSC2 CMC2

Down-regulated or lower (250):
ABHD15, ACADSB, ACAP2, ACKR3, ADGRA2, AHDC1, AHR, AKAP10, AL049829.1, ALDH1A1, ALDH3A2, ALDH7A1, ANKRD23, ANKRD50, APOL6, ARID2, ARL6IP1, ARNT, ASIC1, ATF2, AXIN2, B3GALNT1, BCKDHB, C5AR1, CACHD1,
CBR4, CCDC121, CCDC28A, CD302, CD96, CDKN2C, CILK1, CNKSR3, COLGALT2, COPS4, CRLF3, CRYZL1, CSKMT, CSRNP3, CTC-360G5.8, CTD-2026D20.3, CTDSPL2, CXCL16, DCUN1D1, DDIT4, DNAAF10, EGLN1, ELP4, ERCC6, EXD2,
FAABTP, FAIM, FAM161B, FAM185A, FBXL14, FMR1, FPGT, FRAT2, FTH1P11, FZD5, GLG1, GLT8D2, GSTK1, GTF2IRD2, H2AC25, H2BC21, HEXIM1, HINFP, HMGXB4, HMOX1, HSPA2, IFITM10, IKZF4, IL1R1, INTS7,
IPO13, IQCK, IRAK1BP1, ITGA6, ITPKB, JADE3, JAG1, JAM2, KBTBD7, KLHL21, KRABD3, LEF1, LGMN, LHX2, LRP6, MAB21L1, MAB21L2, MADD, MAMDC2, MATN2, MCC, MEGF9, MIR1915HG, MKLN1, MOSPD2,
MREG, MROH8, NCOA1, NCOA3, NDRG2, NOA1, NQO2, PCDH18, PCDHA4, PCDHB5, PCDHGA9, PDE3A, PDP2, PEG10, PHOSPHO2, PIAS1, PID1, PIGH, PIK3C2B, PIK3R3, PLA2G4B, PLAAT4, PLEKHB1, PLEKHF2, PLEKHO2,
PLPP1, PLPP3, PMS2CL, PPFIA2, PPFIA3, PPM1L, PPP1R3C, PPP4R3B, PRELP, PRKD2, PRR12, PSEN1, PTCH1, PYGO2, RAB3A, RASSF9, RBFOX2, RBM23, RBM4, RBM41, RC3H1, RCAN3, RCBTB2, RFX3, RGL1,
RGPD5, RGS9, RHOBTB2, RNASE4, RNASEK-C17orf49, RNF122, RNF157, RP11-514P8.6, RP11-619A10.1, RPL17P50, RPS10-NUDT3, RYBP, SCAMP5, SCLT1, SDAD1P1, SEC22C, SEMA3D, SEPHS1, SESN1, SETBP1, SH3RF3, SHANK2, SHISA2, SHOC2, SIX1,
SIX4, SLC25A21, SLC2A12, SLC49A4, SLC4A8, SLITRK3, SLITRK6, SMARCE1, SNTA1, SORBS2, SOS1, SPRY1, SPSB2, SPTBN1, SSBP3, STIM2, SUCLA2, SUCO, SYNM, SYT1, TACC2, TAF9B, TBPL1, TCF7L2, TENM4,
TENT5A, TET1, TGFB3, THADA, THAP6, TLE4, TM2D3, TMT1A, TOB1, TOB2, TRIM14, TRIM21, TRIM23, TRPS1, TSHZ1, TSPAN15, TTC38, TTC5, TUBA1A, TUBA1B, TUBA1C, TUBA4A, TUBB, TUBB2A, TUBB3,
TUBB4B, TUBB6, TUBG1, UNC5C, ZBTB44, ZC3H6, ZCCHC14, ZFP14, ZKSCAN4, ZNF184, ZNF211, ZNF250, ZNF273, ZNF286A, ZNF292, ZNF362, ZNF383, ZNF440, ZNF45, ZNF490, ZNF608, ZNF658, ZNF675, ZNF721, ZNF836

Study: GSE128414
